Organism: Homo sapiens
Source: Enrichr library LINCS L1000 Chem Pert
Set type: genes differentially expressed after treatment with a drug or compound
Resource: https://clue.io/

Up-regulated or higher (142):
- ABCA5 (ATP binding cassette subfamily A member 5)
- ABCD3 (ATP binding cassette subfamily D member 3)
- ABCE1 (ATP binding cassette subfamily E member 1)
- ACTL6B (actin like 6B)
- ADAMTS7 (ADAM metallopeptidase with thrombospondin type 1 motif 7)
- ADCY9 (adenylate cyclase 9)
- ADCYAP1 (adenylate cyclase activating polypeptide 1)
- ADD3 (adducin 3)
- ADH5 (alcohol dehydrogenase 5 (class III), chi polypeptide)
- AK2 (adenylate kinase 2)
- AKR1C2 (aldo-keto reductase family 1 member C2)
- AMACR (alpha-methylacyl-CoA racemase)
- AMDHD2 (amidohydrolase domain containing 2)
- ANXA2P1 (annexin A2 pseudogene 1)
- APOE (apolipoprotein E)
- ARHGAP33 (Rho GTPase activating protein 33)
- ARHGAP35 (Rho GTPase activating protein 35)
- ARID4B (AT-rich interaction domain 4B)
- ARID5B (AT-rich interaction domain 5B)
- ASRGL1 (asparaginase and isoaspartyl peptidase 1)
- ATP2B1 (ATPase plasma membrane Ca2+ transporting 1)
- ATP6V1C1 (ATPase H+ transporting V1 subunit C1)
- B9D2 (B9 domain containing 2)
- BATF (basic leucine zipper ATF-like transcription factor)
- BCKDK (branched chain keto acid dehydrogenase kinase)
- BCL10 (BCL10 immune signaling adaptor)
- BHLHE40 (basic helix-loop-helix family member e40)
- BTN3A2 (butyrophilin subfamily 3 member A2)
- CA4 (carbonic anhydrase 4)
- CACNG4 (calcium voltage-gated channel auxiliary subunit gamma 4)
- CACNG5 (calcium voltage-gated channel auxiliary subunit gamma 5)
- CALU (calumenin)
- CAMK2B (calcium/calmodulin dependent protein kinase II beta)
- CAPN10 (calpain 10)
- CARMIL1 (capping protein regulator and myosin 1 linker 1)
- CAST (calpastatin)
- CCDC144A (coiled-coil domain containing 144A)
- CCDC91 (coiled-coil domain containing 91)
- CCHCR1 (coiled-coil alpha-helical rod protein 1)
- CCL25 (C-C motif chemokine ligand 25)
- CCL5 (C-C motif chemokine ligand 5)
- CCR9 (C-C motif chemokine receptor 9)
- CDC45 (cell division cycle 45)
- CDHR1 (cadherin related family member 1)
- CEP72 (centrosomal protein 72)
- CEP76 (centrosomal protein 76)
- CFH (complement factor H)
- CHRDL1 (chordin like 1)
- CLN5 (CLN5 lysosomal BMP synthase)
- CLTA (clathrin light chain A)
- COPS8 (COP9 signalosome subunit 8)
- COX16 (cytochrome c oxidase assembly factor COX16)
- CPD (carboxypeptidase D)
- CRCP (CGRP receptor component)
- CTSB (cathepsin B)
- CTSL (cathepsin L)
- CYP2R1 (cytochrome P450 family 2 subfamily R member 1)
- DDX31 (DEAD-box helicase 31)
- DNMT3L (DNA methyltransferase 3 like)
- DPM2 (dolichyl-phosphate mannosyltransferase subunit 2, regulatory)
- DSG2 (desmoglein 2)
- DTL (denticleless E3 ubiquitin protein ligase adapter)
- DTNA (dystrobrevin alpha)
- EHMT1 (euchromatic histone lysine methyltransferase 1)
- EI24 (EI24 autophagy associated transmembrane protein)
- EIF1AX (eukaryotic translation initiation factor 1A X-linked)
- EN1 (engrailed homeobox 1)
- ENTREP3 (endosomal transmembrane epsin interactor 3)
- EPHX2 (epoxide hydrolase 2)
- EPN2 (epsin 2)
- ERLIN1 (ER lipid raft associated 1)
- ESR1 (estrogen receptor 1)
- FAIM (Fas apoptotic inhibitory molecule)
- FOXC2 (forkhead box C2)
- FOXF1 (forkhead box F1)
- GAPDH (glyceraldehyde-3-phosphate dehydrogenase)
- GCAT (glycine C-acetyltransferase)
- GCLC (glutamate-cysteine ligase catalytic subunit)
- GDI2 (GDP dissociation inhibitor 2)
- GPR107 (G protein-coupled receptor 107)
- GRIK1 (glutamate ionotropic receptor kainate type subunit 1)
- GRM5 (glutamate metabotropic receptor 5)
- GUCY1B1 (guanylate cyclase 1 soluble subunit beta 1)
- GUCY1B2 (guanylate cyclase 1 soluble subunit beta 2 (pseudogene))
- GUF1 (GTP binding elongation factor GUF1)
- GYS1 (glycogen synthase 1)
- HAVCR1 (hepatitis A virus cellular receptor 1)
- HDAC6 (histone deacetylase 6)
- HIP1R (huntingtin interacting protein 1 related)
- HNF4G (hepatocyte nuclear factor 4 gamma)
- HNRNPH2 (heterogeneous nuclear ribonucleoprotein H2)
- HSD17B11 (hydroxysteroid 17-beta dehydrogenase 11)
- HUS1 (HUS1 checkpoint clamp component)
- IER3 (immediate early response 3)
- IFT81 (intraflagellar transport 81)
- IGF1R (insulin like growth factor 1 receptor)
- IL22RA1 (interleukin 22 receptor subunit alpha 1)
- INHBE (inhibin subunit beta E)
- INVS (inversin)
- IPO9 (importin 9)
- ITGB5 (integrin subunit beta 5)
- ITGB6 (integrin subunit beta 6)
- JPT2 (Jupiter microtubule associated homolog 2)
- KDM4B (lysine demethylase 4B)
- KRT4 (keratin 4)
- LAP3 (leucine aminopeptidase 3)
- LDB3 (LIM domain binding 3)
- LMO4 (LIM domain only 4)
- LSM14A (LSM14A mRNA processing body assembly factor)
- MAPRE3 (microtubule associated protein RP/EB family member 3)
- MARS1 (methionyl-tRNA synthetase 1)
- NOTCH1 (notch receptor 1)
- NPHP4 (nephrocystin 4)
- NR3C1 (nuclear receptor subfamily 3 group C member 1)
- PLCE1 (phospholipase C epsilon 1)
- PLK1 (polo like kinase 1)
- PLS1 (plastin 1)
- PPP1CA (protein phosphatase 1 catalytic subunit alpha)
- PRAF2 (PRA1 domain family member 2)
- PROS1 (protein S)
- PTK2B (protein tyrosine kinase 2 beta)
- PTPN21 (protein tyrosine phosphatase non-receptor type 21)
- PTPRC (protein tyrosine phosphatase receptor type C)
- PXMP2 (peroxisomal membrane protein 2)
- RAD50 (RAD50 double strand break repair protein)
- RNF34 (ring finger protein 34)
- RPA2 (replication protein A2)
- SGF29 (SAGA complex associated factor 29)
- SMC1A (structural maintenance of chromosomes 1A)
- SMYD3 (SET and MYND domain containing 3)
- STK10 (serine/threonine kinase 10)
- STRAP (serine/threonine kinase receptor associated protein)
- TBC1D1 (TBC1 domain family member 1)
- TCF12 (transcription factor 12)
- TLCD3A (TLC domain containing 3A)
- TRAPPC3 (trafficking protein particle complex subunit 3)
- TRIM13 (tripartite motif containing 13)
- USP14 (ubiquitin specific peptidase 14)
- WFDC8 (WAP four-disulfide core domain 8)
- ZC3H7B (zinc finger CCCH-type containing 7B)
- ZWILCH (zwilch kinetochore protein)
- ZWINT (ZW10 interacting kinetochore protein)

Down-regulated or lower (74):
ACRV1, ADAM3A, ADAM5, ADCY1, ADGRE3, ALAD, AMD1, AMH, ANXA3, AP4E1, ARL1, ASB1, ASGR1, ATP2B2, ATP6V1D, ATP8B2, BCL6, BCLAF1, C6orf62, CASKIN2, CDC14A, CES3, CLSTN1, CMA1, CNOT4,
COL4A6, CYP1A1, DCAKD, DDOST, DDX19A, DEGS1, DFFB, DSP, DUSP3, EED, EGFR, ELK4, FERMT2, FLAD1, FLJ11292, FOLH1, GATA3, GFI1B, GNAI3, GNAS, GPRC5B, GUCY1A2, HS3ST1, IKBKB, INPP1,
KIFBP, KRT31, KYAT3, LAGE3, MYL9, OXCT1, PAFAH1B3, PTPRC, RAI14, RETREG2, SATB1, SCP2, SESN1, SMC4, STAT5B, TEDC2, TGFBR2, TIMM17B, ZC2HC1C, ZDHHC6, ZMYM2, ZNF821, ZNF83, ZNF862

Set: CPC017 MCF7 24H-rs 17053 hydrochloride-10.0
